Gene set: BRD-K61033289_15-Deoxy-?12,14-prostaglandin J2_THP1_6.0_h_10.0_um
Species: Homo sapiens
Database: Harmonizome dataset LINCS L1000 CMAP Signatures of Differentially Expressed Genes for Small Molecules
Set type: small molecule perturbation
Association: gene-small molecule associations by differential expression of gene following small molecule perturbation
Measurement: gene expression by L1000 assay

Increased expression (118):
- JUN (Jun proto-oncogene, AP-1 transcription factor subunit)
- SLCO4A1 (solute carrier organic anion transporter family member 4A1)
- DUSP1 (dual specificity phosphatase 1)
- DNAJB4 (DnaJ heat shock protein family (Hsp40) member B4)
- ADIRF (adipogenesis regulatory factor)
- SCGB1D2 (secretoglobin family 1D member 2)
- POPDC3 (popeye domain cAMP effector 3)
- ADM (adrenomedullin)
- MOSPD1 (motile sperm domain containing 1)
- AKR1C1 (aldo-keto reductase family 1 member C1)
- GULP1 (GULP PTB domain containing engulfment adaptor 1)
- DNAJB1 (DnaJ heat shock protein family (Hsp40) member B1)
- NEAT1 (nuclear paraspeckle assembly transcript 1)
- CD99 (CD99 molecule (Xg blood group))
- GAS6 (growth arrest specific 6)
- CHN1 (chimerin 1)
- TUFT1 (tuftelin 1)
- AKR1C2 (aldo-keto reductase family 1 member C2)
- FXR1 (FMR1 autosomal homolog 1)
- GLRX (glutaredoxin)
- UFD1 (ubiquitin recognition factor in ER associated degradation 1)
- SQSTM1 (sequestosome 1)
- HSP90AA1 (heat shock protein 90 alpha family class A member 1)
- TCEAL9 (transcription elongation factor A like 9)
- COL6A2 (collagen type VI alpha 2 chain)
- MMP10 (matrix metallopeptidase 10)
- HSPH1 (heat shock protein family H (Hsp110) member 1)
- CLEC2B (C-type lectin domain family 2 member B)
- RIOK3 (RIO kinase 3)
- GADD45A (growth arrest and DNA damage inducible alpha)
- NQO2 (N-ribosyldihydronicotinamide:quinone dehydrogenase 2)
- EGFL6 (EGF like domain multiple 6)
- 1060P11.3
- TXNRD1 (thioredoxin reductase 1)
- NPTX2 (neuronal pentraxin 2)
- SELENBP1 (selenium binding protein 1)
- HSPA6 (heat shock protein family A (Hsp70) member 6)
- ST18 (ST18 C2H2C-type zinc finger transcription factor)
- MAP7 (microtubule associated protein 7)
- CYB5R1 (cytochrome b5 reductase 1)
- SHC1 (SHC adaptor protein 1)
- AKR1C3 (aldo-keto reductase family 1 member C3)
- TUBB2A (tubulin beta 2A class IIa)
- LTBP2 (latent transforming growth factor beta binding protein 2)
- GCH1 (GTP cyclohydrolase 1)
- P4HA2 (prolyl 4-hydroxylase subunit alpha 2)
- TWIST1 (twist family bHLH transcription factor 1)
- HERPUD1 (homocysteine inducible ER protein with ubiquitin like domain 1)
- PERP (p53 apoptosis effector related to PMP22)
- EGLN3 (egl-9 family hypoxia inducible factor 3)
- LGALS8 (galectin 8)
- CXCL2 (C-X-C motif chemokine ligand 2)
- ECM1 (extracellular matrix protein 1)
- SCUBE2 (signal peptide, CUB domain and EGF like domain containing 2)
- PIR (pirin)
- TES (testin LIM domain protein)
- SEMA3C (semaphorin 3C)
- MAN1A1 (mannosidase alpha class 1A member 1)
- SAT1 (spermidine/spermine N1-acetyltransferase 1)
- F2RL1 (F2R like trypsin receptor 1)
- BAG3 (BAG cochaperone 3)
- MBOAT7 (membrane bound acylglycerophosphatidylinositol O-acyltransferase MBOAT7)
- PCSK1 (proprotein convertase subtilisin/kexin type 1)
- GUSBP11 (GUSB pseudogene 11)
- DAB2 (DAB adaptor protein 2)
- TRIB3 (tribbles pseudokinase 3)
- HSPA2 (heat shock protein family A (Hsp70) member 2)
- CASP10 (caspase 10)
- SERPINH1 (serpin family H member 1)
- SLC7A8 (solute carrier family 7 member 8)
- AQP3 (aquaporin 3 (Gill blood group))
- ATF3 (activating transcription factor 3)
- CXCL3 (C-X-C motif chemokine ligand 3)
- BEX3 (brain expressed X-linked 3)
- UCHL1 (ubiquitin C-terminal hydrolase L1)
- TPD52 (tumor protein D52)
- COL6A1 (collagen type VI alpha 1 chain)
- DENND1B (DENN domain containing 1B)
- SLC7A11 (solute carrier family 7 member 11)
- HOXD1 (homeobox D1)
- EPAS1 (endothelial PAS domain protein 1)
- PSMD2 (proteasome 26S subunit ubiquitin receptor, non-ATPase 2)
- ALDH5A1 (aldehyde dehydrogenase 5 family member A1)
- TCP1 (t-complex 1)
- CLGN (calmegin)
- ZNF395 (zinc finger protein 395)
- CPT1A (carnitine palmitoyltransferase 1A)
- TSPAN13 (tetraspanin 13)
- DPP4 (dipeptidyl peptidase 4)
- HSPA4L (heat shock protein family A (Hsp70) member 4 like)
- TGFBI (transforming growth factor beta induced)
- ESRP1 (epithelial splicing regulatory protein 1)
- ABHD4 (abhydrolase domain containing 4, N-acyl phospholipase B)
- EIF5 (eukaryotic translation initiation factor 5)
- BTG3 (BTG anti-proliferation factor 3)
- STIP1 (stress induced phosphoprotein 1)
- HMOX1 (heme oxygenase 1)
- HSPA5 (heat shock protein family A (Hsp70) member 5)
- CLIC4 (CLIC family member 4)
- CHAC1 (ChaC glutathione specific gamma-glutamylcyclotransferase 1)
- CPE (carboxypeptidase E)
- DDIT3 (DNA damage inducible transcript 3)
- MAP1LC3B (microtubule associated protein 1 light chain 3 beta)
- NEBL (nebulette)
- GPNMB (glycoprotein nmb)
- TDP2 (tyrosyl-DNA phosphodiesterase 2)
- MT1M (metallothionein 1M)
- ME1 (malic enzyme 1)
- MME (membrane metalloendopeptidase)
- CHIC2 (cysteine rich hydrophobic domain 2)
- FTH1 (ferritin heavy chain 1)
- CXCL8 (C-X-C motif chemokine ligand 8)
- H1-2 (H1.2 linker histone, cluster member)
- CYP1B1 (cytochrome P450 family 1 subfamily B member 1)
- GABARAPL1 (GABA type A receptor associated protein like 1)
- CACYBP (calcyclin binding protein)
- DDIT4 (DNA damage inducible transcript 4)
- HSPA1A (heat shock protein family A (Hsp70) member 1A)

Decreased expression (107):
- KRT23 (keratin 23)
- TARBP1 (tRNA guanosine 2 -O-methyltransferase TARBP1)
- CD37 (CD37 molecule)
- BST2 (bone marrow stromal cell antigen 2)
- CD93 (CD93 molecule)
- MEIS1 (Meis homeobox 1)
- CTSH (cathepsin H)
- ALOX5AP (arachidonate 5-lipoxygenase activating protein)
- KRT17 (keratin 17)
- CD53 (CD53 molecule)
- ARHGDIB (Rho GDP dissociation inhibitor beta)
- FEZ1 (fasciculation and elongation protein zeta 1)
- IRF8 (interferon regulatory factor 8)
- CEBPA (CCAAT enhancer binding protein alpha)
- PLAC8 (placenta associated 8)
- CCDC86 (coiled-coil domain containing 86)
- FCGR1BP (Fc gamma receptor Ib, pseudogene)
- CHSY1 (chondroitin sulfate synthase 1)
- KCTD12 (potassium channel tetramerization domain containing 12)
- LMO2 (LIM domain only 2)
- ANXA3 (annexin A3)
- SOX11 (SRY-box transcription factor 11)
- ADGRE5 (adhesion G protein-coupled receptor E5)
- ACTN1 (actinin alpha 1)
- RPS6KA1 (ribosomal protein S6 kinase A1)
- AKAP1 (A-kinase anchoring protein 1)
- BID (BH3 interacting domain death agonist)
- PROM1 (prominin 1)
- CHD9 (chromodomain helicase DNA binding protein 9)
- PRKCB (protein kinase C beta)
- BAZ1A (bromodomain adjacent to zinc finger domain 1A)
- DUSP6 (dual specificity phosphatase 6)
- PLK1 (polo like kinase 1)
- RNASE2 (ribonuclease A family member 2)
- RNASE3 (ribonuclease A family member 3)
- FLRT2 (fibronectin leucine rich transmembrane protein 2)
- RBP1 (retinol binding protein 1)
- IKBKE (inhibitor of nuclear factor kappa B kinase subunit epsilon)
- RGS10 (regulator of G protein signaling 10)
- LY86 (lymphocyte antigen 86)
- PRKCD (protein kinase C delta)
- C7 (complement C7)
- CEBPD (CCAAT enhancer binding protein delta)
- CCND2 (cyclin D2)
- EXOSC4 (exosome component 4)
- ALDH1A3 (aldehyde dehydrogenase 1 family member A3)
- BASP1 (brain abundant membrane attached signal protein 1)
- S100A8 (S100 calcium binding protein A8)
- TNC (tenascin C)
- CX3CR1 (C-X3-C motif chemokine receptor 1)
- MFNG (MFNG O-fucosylpeptide 3-beta-N-acetylglucosaminyltransferase)
- SDC2 (syndecan 2)
- POLR1C (RNA polymerase I and III subunit C)
- EXOSC7 (exosome component 7)
- CLEC11A (C-type lectin domain containing 11A)
- FGR (FGR proto-oncogene, Src family tyrosine kinase)
- RGS1 (regulator of G protein signaling 1)
- LPL (lipoprotein lipase)
- TRIM14 (tripartite motif containing 14)
- RNASE6 (ribonuclease A family member 6)
- CAMK2N1 (calcium/calmodulin dependent protein kinase II inhibitor 1)
- FUT4 (fucosyltransferase 4)
- SOX9 (SRY-box transcription factor 9)
- PTPN6 (protein tyrosine phosphatase non-receptor type 6)
- NRGN (neurogranin)
- TIMM13 (translocase of inner mitochondrial membrane 13)
- AK2 (adenylate kinase 2)
- SAMHD1 (SAM and HD domain containing deoxynucleoside triphosphate triphosphohydrolase 1)
- NFIB (nuclear factor I B)
- BCL2 (BCL2 apoptosis regulator)
- NOP16 (NOP16 nucleolar protein)
- IGFBP7 (insulin like growth factor binding protein 7)
- RASSF2 (Ras association domain family member 2)
- PNMA2 (PNMA family member 2)
- AREG (amphiregulin)
- MYC (MYC proto-oncogene, bHLH transcription factor)
- HCK (HCK proto-oncogene, Src family tyrosine kinase)
- SRGN (serglycin)
- SERPINB2 (serpin family B member 2)
- NPY (neuropeptide Y)
- PTCH1 (patched 1)
- LCP2 (lymphocyte cytosolic protein 2)
- IL1RN (interleukin 1 receptor antagonist)
- MGP (matrix Gla protein)
- PTDSS1 (phosphatidylserine synthase 1)
- KANK1 (KN motif and ankyrin repeat domains 1)
- SERPINA3 (serpin family A member 3)
- TSEN2 (tRNA splicing endonuclease subunit 2)
- MNDA (myeloid cell nuclear differentiation antigen)
- RARRES1 (retinoic acid receptor responder 1)
- LILRA2 (leukocyte immunoglobulin like receptor A2)
- ABAT (4-aminobutyrate aminotransferase)
- PRKAR2B (protein kinase cAMP-dependent type II regulatory subunit beta)
- APOC2 (apolipoprotein C2)
- SMAD3 (SMAD family member 3)
- FAM216A (family with sequence similarity 216 member A)
- EVI2B (ecotropic viral integration site 2B)
- STARD13 (StAR related lipid transfer domain containing 13)
- LGALS1 (galectin 1)
- INPP5A (inositol polyphosphate-5-phosphatase A)
- LSM5 (LSM5 homolog, U6 small nuclear RNA and mRNA degradation associated)
- SFRP1 (secreted frizzled related protein 1)
- MSL1 (MSL complex subunit 1)
- RAC2 (Rac family small GTPase 2)
- DCPS (decapping enzyme, scavenger)
- PLEK (pleckstrin)
- CSTA (cystatin A)
